# NVP-TAE684

Organism: Homo sapiens
Source: Enrichr library LINCS L1000 Chem Pert Consensus Sigs
Set type: genes differentially expressed after treatment with a drug or compound
Resource: https://maayanlab.cloud/sigcom-lincs/#/Download

Up-regulated or higher (243):
CHRDL1, IFIH1, TACSTD2, MINDY1, AKR1C3, ZFP36L2, IDI1, GPX3, KLK11, TFF1, TMPRSS3, AQP1, INSIG1, VAT1, PTMS, RASSF2, SORBS2, MVP, SLC67A1, PON2, ARHGEF3, RNF139, MPPED2, SPDEF, TNFAIP6,
PBX1, IRS2, LXN, OBSL1, SCAND1, TMX4, CRIP1, NFKBIA, TCIM, SELENBP1, NTS, EFNA1, AKR1C2, XBP1, VAV3, TNFAIP2, FZD4, TFPI, CLU, RBM47, FASN, AKR1C1, LDOC1, TGFBR3, SLC1A1,
SH3BGRL, PDK4, ACAT2, GAS1, AREG, QPCT, CFI, FOXO4, KRT23, DEFB1, GBP2, TPBG, APOD, SCNN1A, HOXA5, IFITM1, ACSL3, ISG20, LY75, HSD17B11, ADAMTS5, LRP10, CEACAM1, KYNU, SEZ6L2,
ABCB1, GUCY1A1, TF, SLC5A6, SLC39A6, HERPUD1, SELENOP, SOD2, PITPNC1, MAST4, NEU1, CA12, PCK1, SYBU, HERC6, ST6GAL1, RAB13, TMT1A, ESR1, CPE, GREB1, CX3CL1, BSDC1, VEGFA, HMGCS1,
HLA-B, FADS2, WFDC2, SCD, ROBO1, ERBB3, SGK1, STAT6, ANPEP, KLK10, SLC61A1, SERPINA1, SCGB1D2, MMP7, AKIRIN1, SLC6A14, BEX4, AZGP1, SOX4, ARMCX1, RSRP1, RARRES1, AQP3, FASTKD5, PDZK1IP1,
PRSS8, WDTC1, TNIP1, C1RL, MLPH, SIAH2, SLC47A1, NPIPB3, CLDN7, MT1F, TUBA1A, HLA-F, LTBP3, FHL1, TSC22D3, JUND, TAPBP, SLC38A2, LTF, PEG3, DNAJC12, PDZK1, BASP1, DNAJB9, MSMO1,
AGR2, CRK, TNFAIP8, PROM1, PNRC1, TESC, CFB, COG7, PIP, CAMLG, PLSCR4, RAP1GAP, HGSNAT, CYP51A1, DLG5, CST3, HP, NME4, ELF1, ECHDC2, BRD2, LYPD3, SQLE, DDIT4, AKR1B10,
HMG20B, ALOX15B, TST, MAZ, CTSG, TIMP1, ANG, ZNF91, JUP, BCL3, CXCL6, CXCL5, NFIL3, PSMB8, MFAP5, UGT2B28, ZYX, TMBIM6, PINK1, TSKU, NNMT, FGG, HLA-E, ZNF580, LPAR6,
PYCARD, CDKN1B, METTL9, PON3, KRT14, CRABP2, NPDC1, OAS1, MT1E, KLK5, CBR3, PRUNE2, CLEC11A, DPP4, TRPS1, MT1G, DUSP4, SCGB2A1, SLPI, SLC7A8, SFRP1, LY6E, YPEL5, RCN1, MANSC1,
TENT5A, TNFSF10, NPY1R, KLK6, ETFB, SCGB2A2, IL32, KLK7, CRYAB, DHCR7, KEAP1, FGB, DHCR24, C3, S100A14, SULT1A1, CHI3L1, IGFBP2

Down-regulated or lower (246):
ABHD3, ACOT7, ACOT9, ADAM19, ADARB1, ADCY7, ADM, ADRB2, AEBP1, AGPAT5, AK1, ALDH1A3, ALOX5, AMOTL2, ANOS1, ARHGAP5, ASNS, ATF3, AXL, BAG2, BCAR3, BDNF, BLM, BRCA1, CADM1,
CAPRIN2, CAV2, CBX1, CCN1, CCN2, CCND1, CCNE2, CCP110, CCT4, CDC42EP3, CDC45, CDC6, CDKN3, CENPM, CENPU, CEP170, CEP55, CEP83, CHEK2, CHIC2, CIT, CKB, COL11A1, COL2A1, COL5A1,
COL9A3, COTL1, CRYZL1, CSE1L, CSNK1A1, CSRP2, CTNNAL1, DACT1, DHRS2, DKK1, DKK3, DLC1, DLG1, DLK1, DNAJB1, DNAJC6, DNMBP, DTL, DUS4L, DUSP14, DYNLT1, EFEMP1, EFNB2, EGR3, EIF5,
ELN, EMP1, ENC1, EPB41L2, EPB41L4B, EPHA2, EPHB2, ETS1, EVI2A, EXOC5, EZR, F3, FAM216A, FAR2, FBN1, FGFR3, FOSL1, FOXD1, FOXF2, GADD45A, GADD45B, GATA6, GCFC2, GINS2, GLS,
GNAI1, GOLIM4, GPRC5A, HAS2, HBEGF, HLA-DQA1, HMOX1, HPCAL1, HSP90AA1, HSPA6, IDE, IDH3A, IGFBP3, IL6, INHBA, ITGA6, ITGB3BP, JAG1, JUN, L1CAM, LEF1, LIF, LOXL2, LPXN, LRRC15,
LRRC17, LRRN3, LSM6, LTBP1, MAD1L1, MAGEA3, MAPK9, MCM10, MCM5, MCM6, MET, MICAL2, MLF1, MNAT1, MSH2, MTCL1, MYBL1, MYO1B, MYOF, NAV3, NDNF, NME7, NOTCH1, NPC1, NPM1,
NR4A1, NREP, NUP155, NUP188, NUP205, ODC1, ORC3, ORC5, PALLD, PAPSS1, PDP1, PDXK, PEA15, PER3, PEX3, PFN2, PHTF2, PKIA, PLAU, PLS3, PLXNA2, PMS1, PODXL, POLA1, POLE2,
POPDC3, PPP2R3C, PPP3CA, PRIM1, PRIM2, PRKAG2, PRKD3, PRSS3, PSAT1, PSIP1, PSMC3IP, PTGDS, PUM3, RAB23, RAD54B, RANBP1, RAP1GDS1, RCAN1, RCN2, RFC4, RGS20, RGS4, RHOBTB3, RPS4Y1, RPS6KA5,
RRP12, S100A2, SCGB1A1, SEMA3C, SERPINE1, SERTAD2, SKP2, SLC20A1, SLIT2, SMC6, SMURF2, SMYD3, SNAI2, SNAPC1, SPARC, SPATS2L, SPDL1, SPTAN1, SRBD1, SRPK2, SRPX, STAMBP, STAP1, SUN1, TAGLN,
TCF21, TCFL5, TDP1, TENM3, TFRC, TGFBI, THBS1, TNFRSF12A, TPM1, TPPP3, TRAM2, TRIP13, TUBB3, TUFT1, TYRP1, UCHL5, UPP1, VRK1, ZBTB18, ZWILCH, ZWINT
